# CPC006 A375 6H-cyt997-1.0

Organism: Homo sapiens
Source: Enrichr library LINCS L1000 Chem Pert
Set type: genes differentially expressed after treatment with a drug or compound
Resource: https://clue.io/

Up-regulated or higher (8):
ABAT, AURKA, COPZ2, EZH2, HOMER2, LAMA2, NOSIP, TCERG1

Down-regulated or lower (10):
- ADAMTS7 (ADAM metallopeptidase with thrombospondin type 1 motif 7)
- CALU (calumenin)
- HSPH1 (heat shock protein family H (Hsp110) member 1)
- NPRL2 (NPR2 like, GATOR1 complex subunit)
- SNHG20 (small nucleolar RNA host gene 20)
- EBP (EBP cholestenol delta-isomerase)
- XBP1 (X-box binding protein 1)
- TMEM97 (transmembrane protein 97)
- MEAK7 (MTOR associated protein MEAK7)
- ADH5 (alcohol dehydrogenase 5 (class III), chi polypeptide)
